# CPC006 SKM1 6H-zm 336372-102.71

Organism: Homo sapiens
Source: Enrichr library LINCS L1000 Chem Pert
Set type: genes differentially expressed after treatment with a drug or compound
Resource: https://clue.io/

Up-regulated or higher (83):
- GLCE (glucuronic acid epimerase)
- GAP43 (growth associated protein 43)
- RRP8 (ribosomal RNA processing 8)
- CDH3 (cadherin 3)
- VWA7 (von Willebrand factor A domain containing 7)
- CCND2 (cyclin D2)
- DCAF11 (DDB1 and CUL4 associated factor 11)
- IL22RA1 (interleukin 22 receptor subunit alpha 1)
- UBQLN2 (ubiquilin 2)
- AP1S1 (adaptor related protein complex 1 subunit sigma 1)
- CDHR1 (cadherin related family member 1)
- ERLIN1 (ER lipid raft associated 1)
- GAPDH (glyceraldehyde-3-phosphate dehydrogenase)
- CLPP (caseinolytic mitochondrial matrix peptidase proteolytic subunit)
- TAPBPL (TAP binding protein like)
- CCL25 (C-C motif chemokine ligand 25)
- C2CD5 (C2 calcium dependent domain containing 5)
- JUN (Jun proto-oncogene, AP-1 transcription factor subunit)
- ATAD2 (ATPase family AAA domain containing 2)
- CGREF1 (cell growth regulator with EF-hand domain 1)
- KCTD14 (potassium channel tetramerization domain containing 14)
- ODAD2 (outer dynein arm docking complex subunit 2)
- KIF3B (kinesin family member 3B)
- MAIP1 (matrix AAA peptidase interacting protein 1)
- B4GALNT1 (beta-1,4-N-acetyl-galactosaminyltransferase 1)
- ISYNA1 (inositol-3-phosphate synthase 1)
- NTRK2 (neurotrophic receptor tyrosine kinase 2)
- SZRD1 (SUZ RNA binding domain containing 1)
- CACTIN (cactin, spliceosome C complex subunit)
- BABAM2 (BRISC and BRCA1 A complex member 2)
- BMAL1 (basic helix-loop-helix ARNT like 1)
- ELOC (elongin C)
- SNCA (synuclein alpha)
- NFIB (nuclear factor I B)
- DPT (dermatopontin)
- ITGA2 (integrin subunit alpha 2)
- AGL (amylo-alpha-1,6-glucosidase and 4-alpha-glucanotransferase)
- CAST (calpastatin)
- CRYZ (crystallin zeta)
- PPFIBP2 (PPFIB scaffold protein 2)
- GNAI2 (G protein subunit alpha i2)
- ADH5 (alcohol dehydrogenase 5 (class III), chi polypeptide)
- ODR4 (odr-4 GPCR localization factor homolog)
- SRCAP (Snf2 related CREBBP activator protein)
- SKP1 (S-phase kinase associated protein 1)
- EI24 (EI24 autophagy associated transmembrane protein)
- TRIM13 (tripartite motif containing 13)
- CNOT6 (CCR4-NOT transcription complex subunit 6)
- ATP6V0B (ATPase H+ transporting V0 subunit b)
- ESM1 (endothelial cell specific molecule 1)
- ITPKC (inositol-trisphosphate 3-kinase C)
- PPP6R1 (protein phosphatase 6 regulatory subunit 1)
- ARHGAP26 (Rho GTPase activating protein 26)
- DRD2 (dopamine receptor D2)
- NALF2 (NALCN channel auxiliary factor 2)
- IDUA (alpha-L-iduronidase)
- NOX1 (NADPH oxidase 1)
- LOX (lysyl oxidase)
- CD33 (CD33 molecule)
- EDRF1 (erythroid differentiation regulatory factor 1)
- SMC3 (structural maintenance of chromosomes 3)
- ZXDB (zinc finger X-linked duplicated B)
- ORC1 (origin recognition complex subunit 1)
- DKFZP434A062 (uncharacterized LOC26102)
- OXA1L (OXA1L mitochondrial inner membrane insertase)
- KCNA6 (potassium voltage-gated channel subfamily A member 6)
- EPHA3 (EPH receptor A3)
- DYRK1B (dual specificity tyrosine phosphorylation regulated kinase 1B)
- FBXO9 (F-box protein 9)
- IL13RA1 (interleukin 13 receptor subunit alpha 1)
- HMOX1 (heme oxygenase 1)
- HIP1R (huntingtin interacting protein 1 related)
- P4HA2 (prolyl 4-hydroxylase subunit alpha 2)
- CUL9 (cullin 9)
- RASA1 (RAS p21 protein activator 1)
- PPIA (peptidylprolyl isomerase A)
- ASRGL1 (asparaginase and isoaspartyl peptidase 1)
- DNASE2 (deoxyribonuclease 2, lysosomal)
- KNG1 (kininogen 1)
- NR1H2 (nuclear receptor subfamily 1 group H member 2)
- IGF2BP2 (insulin like growth factor 2 mRNA binding protein 2)
- C2orf72 (chromosome 2 open reading frame 72)
- ZWINT (ZW10 interacting kinetochore protein)

Down-regulated or lower (108):
ABAT ABCA1 ABCB9 ABCE1 ABL1 ACSL5 ADRB3 AKR1B1 ALDOB ANKRD36BP2 APRT ARHGAP33 ARHGAP35 ARL6IP4 ARTN ASGR1 ASIC2 ATF4 ATP2C1 BCAT1 BCL2 BSPRY BTG4 BZW1 C6orf62
CACNB2 CACYBP CAPG CASP6 CCDC25 CCND3 CCNF CCR9 CD24 CD6 CD68 CENPC CENPS CLINT1 CMPK1 COG7 CORO1A CPNE3 CYP3A43 DCAF7 DCTN5 DHRS9 DNAJB4 DNAJC22 DPP6
EEF1D EML3 EN1 ETF1 ETV1 FAM13A FHL2 FNBP1 FOXO1 GART GATA3 GMCL1 GNAT1 GOLGA2 GPLD1 GRN GZMB HCG4B HFE HINT1 HOXA10 HS3ST1 HSP90AB1 IFNA2 IVNS1ABP
JPT2 KAT7 KHDRBS3 LAMB4 LDAH LHX1 LPGAT1 MELK METTL16 MOG MTERF3 NPAT OPLAH P2RY13 PIK3C3 PPIL2 PRKAR2A PRY QTGAL RAB11B RBMS1 SERPINA6 SESN1 ST6GAL1 TIMM9
TJP1 TMEM267 TSR3 VIPAS39 VPS50 WASF3 XBP1 ZNF451
